ATR.MTOR.PIK3CA.PIK3CD.PIK3CG NMH002 NPC 24H:BRD-K12184916-001-08-9:10
Homo sapiens, KEA3, L1000FWD kinase drug targets library

Content: genes that change under drugs that target the kinase (L1000)

Genes (469):
S100A13, DCXR, TPM1, MB, SMC1A, SP110, IL6ST, PCMTD2, ANXA6, CDK5RAP3, IGHD, MYBL2, TFPI, CHCHD3, CSE1L, RGS10, RBBP8, GPX3, SNRNP25, DNAJA1, CDC6, CXCL12, KIZ, CTDSP2, PCNA,
RPL4, FXR1, COL1A1, NSA2, IDH1, NRN1, ATRX, METRN, ESRRG, USP9Y, MBNL2, TPD52L1, CAMLG, NEIL3, SLC1A1, TXNIP, ALDH2, LY86, HBP1, CELF2, MYCBP, FBLN1, POLD3, BNIP3L, CDC25A,
TM2D3, KRT19, IDI1, KAT2A, SLC35E2B, FOXO4, GALNT12, G6PD, COL9A3, RUNX1T1, H2AC25, SPEN, GINS3, UGT2A3, HLA-E, EPHX1, NET1, GALNT6, CSRP1, WNK1, SLC31A1, IMPA2, RPL36, COL4A2, ICMT,
SEPTIN6, SLN, CENPU, HSPG2, MATN2, IPO7, HCAR3, MMP2, DHCR7, ISG20, NUAK1, DHRS11, MCM5, TRIL, SKP2, ME1, FILIP1L, N4BP2L2, ILK, TUBG1, CDK5R1, ELOVL6, TTC3, OXA1L, IFIT1,
MGLL, CHEK2, CEACAM5, MTCL1, VGLL4, CD9, IL1RAP, CCNA2, PLA2G2A, CALB1, ZNF529, CYP1B1, PRAME, EIF3D, NCAPH, SRGN, RBM47, SLC22A4, SLC7A11, EIF1AY, ATP1B1, NCAM1, NFATC3, CETN2, DCK,
LAPTM4B, PTGDS, MSN, FBN2, RBM5, HBEGF, HERC5, TXN, HAT1, PEG3, AREG, STX3, DDX3Y, EDN1, F12, SNAI2, EIF3H, GINS2, RGS5, PDCD4, AKR1C2, MMP11, COL10A1, AKR1B10, HSDL2,
MCM10, PILRB, GAB2, ELMO1, RPL14, CLDN1, PPBP, N4BP2L1, DHCR24, DNAJB1, FSTL1, GATAD1, KLHL24, SCD, NSDHL, P2RX4, PLAGL1, GOLGA8B, LIPA, H2AC6, STC1, GABBR1, MCM4, CDC45, ABCC6,
CKS1B, TGFA, XIST, SNRPD1, TNFRSF21, TNNC1, KDM5D, SLC2A10, SCNN1A, MT1X, TBC1D8, AUTS2, CCN1, MAFB, ACOT7, TMPO, ACAT2, PLSCR4, IGFBP3, TNS3, POLE3, ORAI3, RRM2, PLK2, CIRBP,
EIF4EBP1, PIEZO1, SPARC, TK1, RIN3, EPRS1, NDUFB6, COL11A1, MCM2, RFWD3, PBLD, EIF4B, LAMC2, POLE2, IGF1R, ABCB6, ADCY1, DDC, PAQR3, PRKAR2B, ST6GAL1, TNFRSF10B, SPATA20, FERMT2, ZNF91,
H2AX, IGBP1, TPM3, LARP4B, PIK3IP1, OLFM1, MGAM, PLS3, PARP2, ZNF277, FTH1, HSPA4L, FABP6, EIF3F, RCAN2, HLA-DQB1, KCNJ2, FLNA, SERINC1, INHBA, BEX1, RSL1D1, CD47, EIF5A, PTEN,
LTF, EXO1, PGLS, ALDH1A1, EML1, ASRGL1, DACH1, TGFB1I1, KRT17, RAD1, SEC11A, MMP12, OTULINL, RFC3, MCM3, OGFOD1, LETMD1, GOLGA8A, SELENOP, COPS2, TGFB2, SAP30, TMEM45A, RAB31, RFC2,
SRSF9, ASF1B, LMBRD1, NFIB, ARMCX2, ZFAND1, MME, SMC2, DTL, NUP155, CYB5B, SCUBE2, PDGFC, QPCT, YWHAB, GINS1, MICAL2, DUSP1, VCL, CDK2AP2, SLCO1B3, NPIPA1, IRS1, DEFA5, HOXB2,
ARHGEF4, RHOB, CYB5A, KCNK3, LINC00342, AKR1B1, KLF7, YWHAE, GCLM, COPG2IT1, HEY1, HNRNPA1, CEMIP2, PIR, HMOX1, SSX2IP, BAG3, NRG1, TRIP6, BPTF, CDH1, PLK4, EZR, WASF2, AOC1,
RPL22, TBC1D31, SPTAN1, TIMM17B, ZNF83, AP2A2, NCK1, MCM6, CD55, PNRC1, HGD, AKR1C1, TMX4, COL4A1, EIF3E, TSPAN4, MLF1, USP14, OGT, NDN, PCOLCE2, JCHAIN, ZWINT, CENPM, TNFAIP8,
PGGHG, IL1RN, KCNJ16, CCNB1, CRYAB, RANBP1, MAP2K5, USP1, DNA2, RNPS1, DARS1, AQP3, RPS14P3, ETS1, ATP1B3, CDH11, MYC, SEC22B, DNAJB6, PRPS2, NIBAN1, CST1, DKK3, SOAT1, CRIM1,
LSM4, EGR3, PHGDH, EGLN3, CCNG2, ITGB1BP1, VPS13C, EDN3, ARHGAP29, CFI, KDM5B, EBP, RAD51D, GSTT1, AGTR1, SPA17, ANKRD36B, EDNRA, NQO1, CHEK1, STUB1, EIF2S3, NCOR2, SNRPB, IGKC,
NT5E, IGFBP6, STK26, MXI1, SLC37A4, TPP1, ESD, PRIM2, MACF1, CDC7, TFF3, PLAT, IFITM2, SORBS3, KRT13, IMPDH2, COL5A2, TCF4, MYH2, TCN1, FEN1, HK2, PRPF4, STAT6, KRT23,
KDM6A, RETREG1, ZYX, TNIP1, PENK, PARVA, HLF, LSM5, ASPN, GSTA1, IGF2BP3, WDR6, PKD1P1, TSPAN13, OGA, MSMO1, CENPS, EGR1, PPP1R3C, STAG2, H2AZ1, RPL31, COL18A1, SPRY2, SERPINA3,
RMI1, UCP2, KLF6, PLAU, PSPH, ACLY, LTA4H, SLC3A1, RPL26, PAN2, PNP, NID2, CA12, TMEM38B, SLC35F2, ITGA3, C3, ANXA3, REG1B
